Organism: Homo sapiens
Source: Harmonizome dataset LINCS L1000 CMAP Signatures of Differentially Expressed Genes for Small Molecules
Set type: small molecule perturbation
Association: gene-small molecule associations by differential expression of gene following small molecule perturbation
Measurement: gene expression by L1000 assay

Increased expression (157):
1060P11.3, A2M, AAMDC, ABHD3, ABLIM1, ACKR3, ACOT7, ADA, ADGRG2, AGT, AKR1B10, AKR1C3, ALDH3A2, APOB, APOH, ARHGEF3, ARL4C, ATF3, BAMBI, BCL11B, C1orf115, C3, CA2, CCNG2, CD52,
CD55, CDH1, CDKN1A, CES1, CHGB, CHST15, CKLF, COL10A1, CPD, CTR9, CXADR, CYFIP2, CYP1B1, DAPK1, DDIT4, EAF2, EDNRB, EPHX1, EZR, F2RL1, FABP5, FBLN1, FGA, FGFR1, FGFR2,
FGG, FHL1, FN1, FOLR1, FRZB, FYB1, FYN, GALNT12, GDF15, GDPD5, GLRX, GNB5, GRK5, GSTA1, H1-2, H2AC6, H2BC5, HAL, HERC5, HERPUD1, HES1, HPGD, HSD17B2, HSD17B6, HSPA1A,
HTATIP2, IDS, IER3, IFI6, INPP5F, IQGAP1, IQGAP2, ISG15, ISYNA1, ITM2A, JAG1, JARID2, KIF5C, KLHL24, LBH, LGMN, LIPA, MAN1A1, MAOA, MAPT, MFAP4, MMD, MTUS1, NCK1, NFIL3,
NHERF1, NPC1, NR4A2, NTS, OAT, OPN3, ORM1, OSBPL8, PDP1, PEG10, PEG3, PHGDH, PLAC8, PMAIP1, PRKAR2B, PSPH, RAB11FIP1, RAB29, RAP1GAP, RGS10, RIMS3, RPS6KA1, RTN2, SCNN1A, SCPEP1,
SELENOP, SERPINB9, SGCE, SH3BP5, SKAP2, SLC26A2, SLC2A3, SLPI, SOX4, STN1, STOM, STX1A, STXBP1, SULT1A1, TCEA2, TFRC, THBD, TIAM1, TIMP3, TIPARP, TKT, TMT1A, TNNT1, TPD52, TPD52L1,
TPST2, TSPAN7, TXNRD1, VAT1, ZNF277, ZNF281, ZNF331

Decreased expression (77):
- RRM2 (ribonucleotide reductase regulatory subunit M2)
- CXCL9 (C-X-C motif chemokine ligand 9)
- ATP6AP1 (ATPase H+ transporting accessory protein 1)
- PLBD1 (phospholipase B domain containing 1)
- HDGFL3 (HDGF like 3)
- SORBS3 (sorbin and SH3 domain containing 3)
- SCUBE2 (signal peptide, CUB domain and EGF like domain containing 2)
- TNFAIP2 (TNF alpha induced protein 2)
- HDGF (heparin binding growth factor)
- PLK1 (polo like kinase 1)
- BHLHE41 (basic helix-loop-helix family member e41)
- JADE2 (jade family PHD finger 2)
- ADI1 (acireductone dioxygenase 1)
- EGF (epidermal growth factor)
- CCNE2 (cyclin E2)
- CCNA2 (cyclin A2)
- BNIP3 (BCL2 interacting protein 3)
- AKT1 (AKT serine/threonine kinase 1)
- ID4 (inhibitor of DNA binding 4)
- SRM (spermidine synthase)
- KLK11 (kallikrein related peptidase 11)
- LTF (lactotransferrin)
- EFNB2 (ephrin B2)
- FKBP11 (FKBP prolyl isomerase 11)
- SPAG7 (sperm associated antigen 7)
- S100P (S100 calcium binding protein P)
- ARHGAP1 (Rho GTPase activating protein 1)
- IRS2 (insulin receptor substrate 2)
- SHCBP1 (SHC binding and spindle associated 1)
- CALML5 (calmodulin like 5)
- FASN (fatty acid synthase)
- FKBP10 (FKBP prolyl isomerase 10)
- EFS (embryonal Fyn-associated substrate)
- S100A9 (S100 calcium binding protein A9)
- PLOD2 (procollagen-lysine,2-oxoglutarate 5-dioxygenase 2)
- NFKBIA (NFKB inhibitor alpha)
- QPCT (glutaminyl-peptide cyclotransferase)
- KRT14 (keratin 14)
- GBE1 (1,4-alpha-glucan branching enzyme 1)
- OXTR (oxytocin receptor)
- FIS1 (fission, mitochondrial 1)
- PPIF (peptidylprolyl isomerase F)
- ACAT2 (acetyl-CoA acetyltransferase 2)
- CST3 (cystatin C)
- ECPAS (Ecm29 proteasome adaptor and scaffold)
- RPL10 (ribosomal protein L10)
- CBR3 (carbonyl reductase 3)
- AUTS2 (activator of transcription and developmental regulator AUTS2)
- ZIC1 (Zic family zinc finger 1)
- ZMYND11 (zinc finger MYND-type containing 11)
- PLP2 (proteolipid protein 2)
- WNT5A (Wnt family member 5A)
- DSG1 (desmoglein 1)
- CNPY2 (canopy FGF signaling regulator 2)
- TLCD3A (TLC domain containing 3A)
- CFLAR (CASP8 and FADD like apoptosis regulator)
- ZNF395 (zinc finger protein 395)
- PLEKHJ1 (pleckstrin homology domain containing J1)
- PTX3 (pentraxin 3)
- YTHDF1 (YTH N6-methyladenosine RNA binding protein F1)
- MOK (MOK protein kinase)
- IRAK1 (interleukin 1 receptor associated kinase 1)
- CXCL12 (C-X-C motif chemokine ligand 12)
- FOSL1 (FOS like 1, AP-1 transcription factor subunit)
- KCNE4 (potassium voltage-gated channel subfamily E regulatory subunit 4)
- ATF5 (activating transcription factor 5)
- SUV39H1 (SUV39H1 histone lysine methyltransferase)
- SPRY2 (sprouty RTK signaling antagonist 2)
- IGF1R (insulin like growth factor 1 receptor)
- KEAP1 (kelch like ECH associated protein 1)
- CEP55 (centrosomal protein 55)
- ZBED1 (zinc finger BED-type containing 1)
- MT1M (metallothionein 1M)
- PBK (PDZ binding kinase)
- HOXB6 (homeobox B6)
- HLA-DQA1 (major histocompatibility complex, class II, DQ alpha 1)
- IFRD2 (interferon related developmental regulator 2)

Set: BRD-K16485616_mocetinostat_HA1E_24_h_3.33_um
